LJP005 HS578T 3H-NVP-AEW541-10
Homo sapiens, Enrichr library LINCS L1000 Chem Pert

Set type: genes differentially expressed after treatment with a drug or compound
Resource: https://clue.io/

Up-regulated or higher (31):
- CALML5 (calmodulin like 5)
- DDIT3 (DNA damage inducible transcript 3)
- DDIT4 (DNA damage inducible transcript 4)
- DNAJB2 (DnaJ heat shock protein family (Hsp40) member B2)
- FADS1 (fatty acid desaturase 1)
- GUSBP11 (GUSB pseudogene 11)
- HERPUD1 (homocysteine inducible ER protein with ubiquitin like domain 1)
- HMOX1 (heme oxygenase 1)
- IGHA1 (immunoglobulin heavy constant alpha 1)
- IGHD (immunoglobulin heavy constant delta)
- IGKC (immunoglobulin kappa constant)
- IGKV1-5 (immunoglobulin kappa variable 1-5)
- IGKV3-20 (immunoglobulin kappa variable 3-20)
- IGKV4-1 (immunoglobulin kappa variable 4-1)
- IGLV2-23 (immunoglobulin lambda variable 2-23)
- INSIG1 (insulin induced gene 1)
- MT1E (metallothionein 1E)
- MT1M (metallothionein 1M)
- MT1X (metallothionein 1X)
- NEFH (neurofilament heavy chain)
- PCK1 (phosphoenolpyruvate carboxykinase 1)
- PCSK1 (proprotein convertase subtilisin/kexin type 1)
- PDZK1IP1 (PDZK1 interacting protein 1)
- POU2AF1 (POU class 2 homeobox associating factor 1)
- SNAP25 (synaptosome associated protein 25)
- STMN2 (stathmin 2)
- TCN1 (transcobalamin 1)
- TMT1A (thiol methyltransferase 1A)
- TSC22D3 (TSC22 domain family member 3)
- TXNIP (thioredoxin interacting protein)
- XBP1 (X-box binding protein 1)

Down-regulated or lower (49):
ADRB2 ALCAM AMIGO2 AREG CAMK2N1 CAV2 CCL2 CD14 CD44 CDC42 CDH1 CEACAM6 CEBPA CSTA CXCL10 EDN1 EGR3 FILIP1L FZD7 GBP1 GPNMB GPRC5A HBB HBEGF HGF
HPGD ID3 ID4 KRT19 KRT23 LAMA3 LAMP3 MEIS1 MMP9 MNDA MTERF3 NFKBIA PALLD PHLDA1 PLAGL1 PRKCH PTGS2 S100A8 S100A9 SOX9 THBD TMX4 TNFAIP3 VCAN
